CTRL
Homo sapiens, Harmonizome dataset LINCS L1000 CMAP CRISPR Knockout Consensus Signatures

chymotrypsin-like.  (NCBI Entrez Gene Database, 1506)

Link: https://ncbi.nlm.nih.gov/gene/1506
Set type: gene perturbation
Association: gene-gene associations by differential expression of gene A following perturbation of gene B
Measurement: gene expression by L1000 assay

Increased expression (250):
PFKL, WASHC4, FBXO11, GCH1, PFKP, WASF1, CRISP3, HLA-DQA1, S100P, GATD3, TMEM176B, CDC20, CEP57, NDRG1, LY6E, UBE2G2, AKR7A2, PNMA2, NCK1, DPYSL2, SUMO3, UPP1, KRT13, PTTG1IP, CITED2,
AOC1, CALB1, FGG, LBH, PKIG, CAPRIN1, NKX2-2, POSTN, EIF1AY, KMO, TRIM29, ANXA4, PELI2, S100A7, ADGRG2, RBM34, CSTB, PODXL, GLG1, CAV1, PENK, SLC5A6, ADGRG6, FLNA, PCDH9,
MNAT1, PDZD2, CD99, GSPT2, GPI, TIMM9, PNMA1, YME1L1, ALDH1A2, RNF19B, PCP4, SH3YL1, ZMYM2, ATF3, CYP26B1, PHLDA1, JUNB, ALDH2, GAB2, BCAT1, PTPN13, ZBTB35, FGB, CA12, FSTL1,
TMEM176A, RCOR1, IL18, SPINT2, GABBR1, RBM38, ZNF226, TSPYL4, TAX1BP3, ANO1, DPT, GREM1, CANT1, CRYBG1, SLC2A1, SNAPC1, SGPP1, LY6D, PWP2, CA9, RHOB, TSPAN13, EPS8L2, ECM1, CEP15,
CLN5, RCAN1, SULT1C2, YBX3, ARMCX1, ADARB1, CALCA, CD81, FLNB, MCUB, B3GNT2, QRSL1, C2CD5, TLK2, CHAC1, DIAPH2, PTCH1, MME, GRK5, CDC25B, ODC1, PERP, SERPINB3, CCNA2, F2R,
SFTPB, LDHB, TMEM158, TGFB1I1, PLOD2, BCHE, ELP1, MTMR11, MAGED1, CNIH1, PDHX, PGAM1, KRT6A, PRMT2, RRAGD, SIK1, CRNN, PRKCQ, ZNF185, INPP4B, AGRN, PKM, MCM3AP, CDK14, DDIT3,
NRIP1, HTR3A, SRD5A1, ZMYM5, PITX1, RIPK4, CDC40, JAG2, LAD1, TNFRSF21, CXCL11, C14orf132, ENO2, USP18, TMEM255A, PHLDA3, COXFA4L2, NR3C1, KRT19, ENPEP, RNH1, CYRIA, AASS, ASS1, MED6,
VCL, USP16, KRT8, CPNE1, CCN2, LSS, SKAP2, CALR, ASCL1, FXYD3, TSPYL5, ITSN2, SCG5, CNTN1, PRPF39, KLK12, INTS3, AHNAK2, CD9, EFEMP1, SASH1, BMAL2, BTG3, TRIM44, WT1,
AKAP8L, WDR47, BCL11B, HSPA4L, RRS1, IRF1, PCOLCE2, SLC3A1, RIPK2, CGRRF1, CHIC2, CCDC91, DSP, FDX1, CDK19, ELF3, HSPA13, HES1, CLIC3, NELL2, GATA6, SCAND1, ACAA2, GIPC1, LARS1,
C1S, PCSK1N, NOX4, MOAP1, MPRIP, SOD1, MUC5B, HERC5, VPS4B, ZNF430, FOXJ3, PCNT, USP9Y, ANGPTL2, TRMT11, THSD7A, EXT2, CLU, SHMT2, CSRP1, CTSE, PKP1, MGST3, MICAL1, ZNF426

Decreased expression (249):
HAT1, SNAP25, CDC42, AZGP1, DHRS7, SERPINA3, CCDC86, FGFR4, DNAJA3, BASP1, TARP, WIF1, TLE1, HEY1, ABCA8, COL4A5, PLA2G2A, CXCL12, GTPBP8, KAZN, MSMB, AGTR1, PCOLCE, RELN, TARBP1,
RTN1, LMCD1, DCLK1, ASRGL1, CD36, TLR4, ATP1A2, SOX9, NCALD, SLC15A2, DACH1, STMN2, NUDT4, MRPS16, PDZRN3, RAD23B, TSPAN8, COLEC12, SERPINA1, FOXC1, SPEN, AHNAK, NAV3, STUB1, EMX2,
STOM, SELL, IL1R1, UGT2B28, VIM, TADA2A, WFDC1, ADAM19, ANOS1, FABP5, IFI30, TIMP1, ABLIM1, SLC4A4, GLUL, FAM171A1, SYT1, CX3CR1, RHOBTB3, PALMD, FUCA1, TMT1A, CRYM, SLC26A2, ADAM28,
EFHD2, SAT1, MAOB, IGF1, AHR, SPTSSA, AQP1, NDRG2, ARID4A, MYLK, GIMAP6, MAF, SPON1, AKAP12, SH3BP4, CYBRD1, MNDA, SCGB2A1, FZD10, CSGALNACT1, TNFAIP3, ZIC1, CDHR1, ADGRL4, DHCR24,
VCAN, ABCC1, AUTS2, LIMCH1, SLC2A10, IRAK3, DLG5, IKZF1, BMERB1, TGFBI, CXCL14, NTRK2, CST3, DNMBP, SRPRB, GOLGA8A, AKR1C3, MAPKAPK2, NDP, FAM107A, MAP2K6, TM4SF1, HMGCS1, TSPAN5, CD74,
IQGAP2, LAPTM4B, FKBP5, KLK3, HSPB8, GAD1, C1orf115, SRRM2, FKBP10, CD86, IGFBP2, CXCL6, SPARCL1, ADCY1, IL13RA2, TNNI2, ERBB4, CHMP6, SMYD2, DES, KRT23, CST6, CFH, FLNC, NUP210,
SLC1A3, ZEB1, PLEKHJ1, SLC17A9, NR2F1, SLC1A1, NAT1, PLAT, MAST2, SOX17, TENT5A, NRGN, ARHGEF3, CUX1, ZFPM2, TWIST1, GAS7, SORBS2, SOSTDC1, SLC44A4, EFEMP2, UGGT2, CBFA2T3, CTBP1, STAB1,
LGR5, FABP4, ANXA11, COL6A3, FKBP11, WIPI1, ADCY9, CST1, SORBS1, RIN3, CYB5R1, COLEC11, AKR1C2, RNASE6, ALDH1A3, TFPI2, MFAP2, FBN2, FEZ1, RBFOX1, PRKAR2B, ZNF423, C3, NPTX2, SQLE,
CYTL1, LY75, SHQ1, LOC730101, CTSG, APOD, MRPL20, KLK2, UCHL1, PON2, LPAR6, PSTPIP2, CFI, NUAK1, KDELR3, ELK3, ACKR1, PTPRM, CD200, NAV2, CPB1, PRSS8, TBXAS1, PLPP2, LDOC1,
GFAP, ATXN1, CD163, LRRC17, LRRN3, FHOD1, PIP, SAR1A, RSRP1, ADH1B, YWHAE, INSIG1, KCND3, SDF2L1, RGS1, DSCC1, MAPK6, CALCRL, DDB1, GAL, PDCD4, CADPS2, GPR171, TPM2
